# sirolimus-5581

Organism: Homo sapiens
Source: Harmonizome dataset CMAP Signatures of Differentially Expressed Genes for Small Molecules
Set type: small molecule perturbation
Association: gene-small molecule associations by differential expression of gene following small molecule perturbation
Measurement: gene expression by microarray

Increased expression (98):
COQ8A, TM4SF4, PMCHL1, PQBP1, KHDRBS3, KCNN1, ADRA2B, PBXIP1, NR2E3, DGAT1, TYRP1, PNRC1, CBX7, MAFF, PMEL, PVT1, KLHL24, GLYR1, LPXN, C8orf44, IRS2, BUB1, LRP12, CDK19, BIRC3,
GPER1, YPEL1, ANG, ACP3, FAXDC2, MMP11, GABARAPL1, PRDM10, ATXN7L1, WIPI2, ATP6V1B1, R3HDM1, ZFTRAF1, KCNJ5, NAA80, DRD1, IL17RC, KLK7, NRG2, CD48, COL1A1, PPIL2, CT62, TMT1A, CLDN17,
CD8A, RPH3AL, NECTIN1, TREX1, IFT27, CCNG2, DEPTOR, ZNF287, CLEC4E, ALDOB, PKLR, MFSD6, SLC11A1, DIRAS3, CFHR4, COBLL1, ING4, SEMA4A, SRSF7, PLEKHF1, CD83, ZNF682, WDR59, STON1, LLPH,
MR1, ISG20, GRM8, GADD45G, CFAP70, CHI3L2, NR4A2, MUC6, YIF1B, MDM2, SH3GL3, SMARCA4, DIXDC1, MYL4, H3C6, RPS6KA5, MXD3, LLGL1, LINC00597, INSL4, BCL2, MAK, TXNIP

Decreased expression (99):
- RAD54L2 (RAD54 like 2)
- BGLAP (bone gamma-carboxyglutamate protein)
- TRMT2A (tRNA methyltransferase 2A)
- WLS (Wnt ligand secretion mediator)
- TRABD (TraB domain containing)
- CBX8 (chromobox 8)
- NALF2 (NALCN channel auxiliary factor 2)
- ONECUT2 (one cut homeobox 2)
- ZNF34 (zinc finger protein 34)
- C8ORF60
- SRPX (sushi repeat containing protein X-linked)
- USB1 (U6 snRNA biogenesis phosphodiesterase 1)
- PADI1 (peptidyl arginine deiminase 1)
- PDE8B (phosphodiesterase 8B)
- PARG (poly(ADP-ribose) glycohydrolase)
- ELK4 (ETS transcription factor ELK4)
- USP20 (ubiquitin specific peptidase 20)
- TRPV6 (transient receptor potential cation channel subfamily V member 6)
- CRYGC (crystallin gamma C)
- IFRD1 (interferon related developmental regulator 1)
- PTPRS (protein tyrosine phosphatase receptor type S)
- GABRB2 (gamma-aminobutyric acid type A receptor subunit beta2)
- NECTIN3 (nectin cell adhesion molecule 3)
- QSER1 (glutamine and serine rich 1)
- MCMBP (minichromosome maintenance complex binding protein)
- SULT2B1 (sulfotransferase family 2B member 1)
- OSGIN1 (oxidative stress induced growth inhibitor 1)
- RAB3A (RAB3A, member RAS oncogene family)
- XK (X-linked Kx blood group antigen, Kell and VPS13A binding protein)
- NXPH4 (neurexophilin 4)
- ZDHHC14 (zDHHC palmitoyltransferase 14)
- GNB1L (G protein subunit beta 1 like)
- DHX57 (DExH-box helicase 57)
- GLS2 (glutaminase 2)
- SCN1B (sodium voltage-gated channel beta subunit 1)
- CEP72 (centrosomal protein 72)
- TICAM1 (TIR domain containing adaptor molecule 1)
- HERC3 (HECT and RLD domain containing E3 ubiquitin protein ligase 3)
- NOL12 (nucleolar protein 12)
- DDX54 (DEAD-box helicase 54)
- MIR22HG (MIR22 host gene)
- UTP20 (UTP20 small subunit processome component)
- CA11 (carbonic anhydrase 11 (inactive))
- GAMT (guanidinoacetate N-methyltransferase)
- KREMEN2 (kringle containing transmembrane protein 2)
- GNAZ (G protein subunit alpha z)
- SAMD9 (sterile alpha motif domain containing 9)
- DUSP8 (dual specificity phosphatase 8)
- AEN (apoptosis enhancing nuclease)
- SLC8B1 (solute carrier family 8 member B1)
- BYSL (bystin like)
- MYL5 (myosin light chain 5)
- SLC3A1 (solute carrier family 3 member 1)
- SLC68A1 (solute carrier family 68 member 1)
- CHAC1 (ChaC glutathione specific gamma-glutamylcyclotransferase 1)
- LZTS3 (leucine zipper tumor suppressor family member 3)
- EMSY (EMSY transcriptional repressor, BRCA2 interacting)
- WDR62 (WD repeat domain 62)
- SYBU (syntabulin)
- GHR (growth hormone receptor)
- ITPKB (inositol-trisphosphate 3-kinase B)
- LRRC8E (leucine rich repeat containing 8 VRAC subunit E)
- GMPR (guanosine monophosphate reductase)
- RGS19 (regulator of G protein signaling 19)
- URB2 (URB2 ribosome biogenesis homolog)
- GASK1B (golgi associated kinase 1B)
- ZNF250 (zinc finger protein 250)
- PTCD1 (pentatricopeptide repeat domain 1)
- TRAF2 (TNF receptor associated factor 2)
- PRSS53 (serine protease 53)
- SUSD4 (sushi domain containing 4)
- P2RY2 (purinergic receptor P2Y2)
- CLCN2 (chloride voltage-gated channel 2)
- NOL6 (nucleolar protein 6)
- FRS2 (fibroblast growth factor receptor substrate 2)
- PPP3R1 (protein phosphatase 3 regulatory subunit B, alpha)
- HERC5 (HECT and RLD domain containing E3 ubiquitin protein ligase 5)
- FSTL3 (follistatin like 3)
- LRRC61 (leucine rich repeat containing 61)
- CD82 (CD82 molecule)
- SPINK4 (serine peptidase inhibitor Kazal type 4)
- SLC10A3 (solute carrier family 10 member 3)
- EXD3 (exonuclease 3'-5' domain containing 3)
- DYRK3 (dual specificity tyrosine phosphorylation regulated kinase 3)
- ELOVL4 (ELOVL fatty acid elongase 4)
- ACADSB (acyl-CoA dehydrogenase short/branched chain)
- CDC42EP1 (CDC42 effector protein 1)
- INPP5J (inositol polyphosphate-5-phosphatase J)
- SMPD2 (sphingomyelin phosphodiesterase 2)
- ACSF2 (acyl-CoA synthetase family member 2)
- EFHD2 (EF-hand domain family member D2)
- PRELID3A (PRELI domain containing 3A)
- ZFHX2 (zinc finger homeobox 2)
- CCDC86 (coiled-coil domain containing 86)
- PARD6A (par-6 family cell polarity regulator alpha)
- PLXNA3 (plexin A3)
- LIN7A (lin-7 cell polarity scaffold A)
- MAB21L4 (mab-21 like 4)
- HS3ST3A1 (heparan sulfate-glucosamine 3-sulfotransferase 3A1)
